Organism: Homo sapiens
Source: Enrichr library Old CMAP
Set type: genes differentially expressed after treatment with a drug or compound
Resource: http://www.broadinstitute.org/cmap/

Up-regulated or higher (100):
- CES3 (carboxylesterase 3)
- ARHGEF16 (Rho guanine nucleotide exchange factor 16)
- INO80D (INO80 complex subunit D)
- ITGAX (integrin subunit alpha X)
- RPL13P5 (ribosomal protein L13 pseudogene 5)
- SMURF1 (SMAD specific E3 ubiquitin protein ligase 1)
- LHB (luteinizing hormone subunit beta)
- ESR1 (estrogen receptor 1)
- RMND5A (required for meiotic nuclear division 5 homolog A)
- ALDH4A1 (aldehyde dehydrogenase 4 family member A1)
- KCNK10 (potassium two pore domain channel subfamily K member 10)
- ATP9A (ATPase phospholipid transporting 9A)
- ZMAT5 (zinc finger matrin-type 5)
- AGFG2 (ArfGAP with FG repeats 2)
- ZNF783 (zinc finger protein 783)
- CTNS (cystinosin, lysosomal cystine transporter)
- FAM107A (family with sequence similarity 107 member A)
- CCL7 (C-C motif chemokine ligand 7)
- CD1A (CD1a molecule)
- RHBDF1 (rhomboid 5 homolog 1)
- DSCAM (DS cell adhesion molecule)
- LRRC75B (leucine rich repeat containing 75B)
- EVX1 (even-skipped homeobox 1)
- TTLL1 (TTL family tubulin polyglutamylase complex subunit L1)
- MAPK8IP3 (mitogen-activated protein kinase 8 interacting protein 3)
- IL11 (interleukin 11)
- PALLD (palladin, cytoskeletal associated protein)
- NINJ2 (ninjurin 2)
- HOXB2 (homeobox B2)
- BIRC7 (baculoviral IAP repeat containing 7)
- BAZ2A (bromodomain adjacent to zinc finger domain 2A)
- DST (dystonin)
- ALX4 (ALX homeobox 4)
- FHL1 (four and a half LIM domains 1)
- MICALL1 (MICAL like 1)
- GEMIN7 (gem nuclear organelle associated protein 7)
- DLX2 (distal-less homeobox 2)
- MRPL20 (mitochondrial ribosomal protein L20)
- LOC100288640
- FRMD1 (FERM domain containing 1)
- ICOSLG (inducible T cell costimulator ligand)
- MCOLN1 (mucolipin TRP cation channel 1)
- GPATCH2L (G-patch domain containing 2 like)
- PI4K2A (phosphatidylinositol 4-kinase type 2 alpha)
- ARRB1 (arrestin beta 1)
- KMT2A (lysine methyltransferase 2A)
- CDK3 (cyclin dependent kinase 3)
- CHRNA6 (cholinergic receptor nicotinic alpha 6 subunit)
- HRH4 (histamine receptor H4)
- CEACAM4 (CEA cell adhesion molecule 4)
- TNFRSF12A (TNF receptor superfamily member 12A)
- SSBP2 (single stranded DNA binding protein 2)
- COX6A2 (cytochrome c oxidase subunit 6A2)
- GABRR2 (gamma-aminobutyric acid type A receptor subunit rho2)
- ZNF93 (zinc finger protein 93)
- NR4A2 (nuclear receptor subfamily 4 group A member 2)
- PDE6B (phosphodiesterase 6B)
- NOX1 (NADPH oxidase 1)
- PPP1R15A (protein phosphatase 1 regulatory subunit 15A)
- CDS2 (CDP-diacylglycerol synthase 2)
- SUGP1 (SURP and G-patch domain containing 1)
- NR6A1 (nuclear receptor subfamily 6 group A member 1)
- SWAP70 (switching B cell complex subunit SWAP70)
- LSS (lanosterol synthase)
- MBNL2 (muscleblind like splicing regulator 2)
- PLA2G7 (phospholipase A2 group VII)
- COL14A1 (collagen type XIV alpha 1 chain)
- LOC284244
- KCNJ5 (potassium inwardly rectifying channel subfamily J member 5)
- PLTP (phospholipid transfer protein)
- INCENP (inner centromere protein)
- SNAPC5 (small nuclear RNA activating complex polypeptide 5)
- SLC20A2 (solute carrier family 20 member 2)
- SS18 (SS18 subunit of BAF chromatin remodeling complex)
- NXPH3 (neurexophilin 3)
- LTBP3 (latent transforming growth factor beta binding protein 3)
- SULT2B1 (sulfotransferase family 2B member 1)
- ABCC3 (ATP binding cassette subfamily C member 3)
- SLC48A1 (solute carrier family 48 member 1)
- TSBP1 (testis expressed basic protein 1)
- MYEF2 (myelin expression factor 2)
- NUDT18 (nudix hydrolase 18)
- DGCR8 (DGCR8 microprocessor complex subunit)
- NF2 (NF2, moesin-ezrin-radixin like (MERLIN) tumor suppressor)
- FSHB (follicle stimulating hormone subunit beta)
- SAPCD1 (suppressor APC domain containing 1)
- PTMS (parathymosin)
- MOB3B (MOB kinase activator 3B)
- PRM1 (protamine 1)
- ADGRE3 (adhesion G protein-coupled receptor E3)
- SOS2 (SOS Ras/Rho guanine nucleotide exchange factor 2)
- GPLD1 (glycosylphosphatidylinositol specific phospholipase D1)
- PMEL (premelanosome protein)
- KCNJ1 (potassium inwardly rectifying channel subfamily J member 1)
- DGCR6L (DiGeorge syndrome critical region gene 6 like)
- GAS6 (growth arrest specific 6)
- IRS1 (insulin receptor substrate 1)
- CLIC5 (CLIC family member 5)
- CNNM4 (cyclin and CBS domain divalent metal cation transport mediator 4)
- DPYSL4 (dihydropyrimidinase like 4)

Down-regulated or lower (100):
ZNF747, GNG7, PPP1R3C, MINDY1, CUL9, ZNF426, IRF2, ZNF667, AAR2, GIPC1, AP1B1, WWC2, STARD3, ACYP2, DYNC2I1, SETD1A, FMO4, SIRT6, HDAC5, GEMIN8, ETAA1, DDN, DCUN1D2, TINF2, RECQL4,
BTBD3, FEM1C, OR7E156P, SLC44A1, LRRK1, PRR4, UBE2O, C6orf47, LRP5, PTPN9, EPHX1, KLF2, ERCC4, KIF1B, CRK, RARS1, ZNF175, MYL5, ERN2, C3, FBXO3, PODXL2, RAB3IL1, SAMD9, SCD5,
GBF1, SRD5A3, SNAPC2, IL18, TRAPPC14, LAIR2, SLC67A1, MPDU1, TEDC2, P2RX5, PPDPF, AP1G2, SLC26A6, CXCR2, QTRT1, ZNF611, CTDNEP1, TMEM62, MAP3K2, ZNF324, TSPAN13, DNAJA4, FURIN, RAB3A, SEC22A,
PLS1, SULT1B1, ATP8B2, TRPV1, PPP6R3, RPL23AP7, LOC100288939, ADM, TSPOAP1, DGAT1, LOC220594, FES, OCEL1, B3GNT1, ZNF506, ZNF215, C11orf68, VANGL1, MYO9A, ZNF276, TRHDE, SNX15, CAMKMT, SLC9A8, USB1

Gene set: norethisterone-2383
